Set: BRD-K18930370
Species: Homo sapiens
Database: Harmonizome dataset LINCS L1000 CMAP Chemical Perturbation Consensus Signatures
Set type: small molecule perturbation
Association: gene-small molecule associations by differential expression of gene following small molecule perturbation
Measurement: gene expression by L1000 assay

Increased expression (272):
PEPD, MRPS11, H1-3, MCAT, GCAT, POLR2D, PPY2P, TRPM8, EXO1, NCAPH2, CEBPA, MAGEB2, PAX3, RLBP1, ASIP, CENPBD2P, TYROBP, SNRPD3, PSPN, SIVA1, TRAIP, DCXR, CPVL, GUK1, ZMAT5,
TXN2, P2RX2, RWDD2A, SDHAF1, ACOT8, THAP7, DGAT1, SPC25, HOXB13, NEUROG3, EMC9, CRYBB2, TLX3, BNIP1, IGFLR1, CRIP2, TRNAU1AP, HTR1A, NDUFA9, GPS1, GID8, CYP46A1, GRM2, CBY1, KRT33A,
LHX5, CYB561D2, ZSCAN12, SHH, ARR3, WDR25, MYCNOS, POLR2F, NKX3-2, ANGPT4, PYCR3, ADGRB2, FOXB1, KLK15, MTG1, RPS9, BZW2, TIGAR, CWH43, RAB5IF, ZNF771, PNLIPRP2, PPCDC, TIMM10, TMED3,
FER, H1-1, DDT, MBD3, ITPKA, PITX3, REG1A, COX6A2, KCNK13, CBX8, TEDC2, THOC5, RAB30, HRK, FNDC4, EIF4A1, CDK5, NDUFB8, LBX1, CRYBB2P1, TMSB15A, DPEP2, GPC5, GNMT, PDE11A,
GPRASP3, SLC2A11, GUCY2D, SH3TC1, IRX4, RAD51B, COQ8B, BCAP29, CENPN, TBX1, TRMU, H2AC25, BTNL8, CCK, ITPK1, LINC01587, UQCR10, MAP3K10, CASZ1, MMP11, NTAN1, AP3S1, SNCB, GPD1, SNAP29,
EXOSC4, SNN, SLC15A1, RBFOX1, WDR76, WNT1, DRG1, SULT4A1, PSPH, LYL1, ATXN7L1, CD1E, ATXN7L3B, GAS2L1, FAABTP, ANTKMT, LRRC3, RRP7A, AIRE, GFUS, KCNF1, BBS10, NFE2, NOC4L, H2AC14,
RTCB, HAUS7, NECAB3, ADAMTS13, H2AC13, MYBPC1, CACNG1, UQCR11, PPP1R2C, DEF8, DNMT3L, PSMC3IP, MLN, ITGAE, ZBTB48, H4C1, ACOT7, CENPQ, FAM120C, ASB7, VAMP5, BRINP3, MTMR12, RXFP3, SUV39H2,
CEND1, CPNE6, TRIM36, CENPA, NOL12, MAPKAPK3, CENPM, FKBP14, SLC13A2, NINL, DYRK4, TACO1, OSBPL2, ADRA2B, PRSS50, H2AC8, ARSF, LGALSL, MAPK4, PPP1R1A, POLD1, HTR4, TMEM208, CDH10, MRPL46,
KLHL23, TSLIG2, ORMDL2, PCDHA10, PREB, POLR2J2, EIF5A2, EPCIP, CD1B, SCNM1, ABCG5, KCNE1, EPHB4, DTYMK, NKX2-8, HUS1, CUX2, CA5A, POP7, FOXL1, BCL7C, SRRD, ATP5F1E, ABCD1, HPCAL1,
GALR2, EDC3, UFD1, CREB3, MYH7, CHAF1B, PCDH8, JPT1, GNB1L, TREX2, HIRIP3, SRY, REEP2, VAPB, RAD51AP1, ATP2B3, ARVCF, CHKB, ABCB8, FAM215A, H4C7, FBXL8, CADM4, PPY, GFRA2,
SNAPC2, CEP290, NKX2-5, FN3K, CACNA1F, H2AC18, BORCS6, RND2, CAMK4, CACNA1E, BLM, TRABD, DOT1L, MVK, RPUSD2, CLDN15, EFNA3, MAPKAPK5-AS1, POU3F1, PYGO1, LRRC49, TP53AIP1

Decreased expression (186):
SMC3, CLASRP, SLC39A8, CYTIP, PLCB4, PARP1, TENM4, PZP, TEC, BBS1, DNAJC13, TFPI, FOXA2, TGOLN2, SENP6, PDGFRB, UXT, PABPC1, RSF1, STAT5A, POU2AF1, SMURF1, ARHGAP1, SUGP2, NFKB1,
CHST2, DYNC1LI2, SRSF4, FCHSD2, SETD1B, EXOC2, VPS52, HTATSF1, SPRY1, FOSB, BACE1, PIK3R4, NT5E, TRIM44, CHD4, LY75, SLC12A8, NID2, SELP, CHST1, SRPRA, BDH1, CMAHP, KMT5B, EGFL6,
SLAMF1, DPP3, CHST4, FLOT1, SEC14L1, CDC50A, KLHL3, PAX8, KAT7, C2orf68, CLIP1, SCARF1, TP53BP1, ITGA4, SNTB1, ZNF274, TSC1, BCL2L14, MBTPS1, H6PD, RALBP1, SLCO1A2, TFF3, NAA15, INTS9,
ECPAS, TXNRD1, SMARCA4, DOCK9, PABPC4, SORBS2, LAMP3, MMP7, PPP2CB, GBF1, MBOAT2, ZNF318, ZEB2, MFHAS1, DENND4A, HOXB6, RNF44, TOB2, PLPP2, TP53BP2, KTN1, WIPF2, IL21, GBP1, PDS5A,
KCNJ2, ANK1, COL14A1, FNDC3B, DTX4, AMOTL2, ATXN8OS, SPTA1, CH25H, SETBP1, DHX9, PAM, PMPCA, HOXB2, SEPTIN11, PLAA, TCEAL4, PDE1A, GPKOW, CDYL, RNF4, GUCY1A2, PLOD3, ZC3H11A, GIMAP4,
VGLL3, RBM15B, TXLNA, FNBP4, TAF5L, SOCS3, TMEM109, MUC1, PPFIA1, GPR107, TTC28, SLAMF8, ANKRD12, RNLS, CLCN6, CCNI, NABP1, SPART, ZBTB43, FGF7, MAN1A1, CSN2, HERC1, ANKS1A, CD38,
LRRK1, SQSTM1, TUT4, CCL19, AP1G1, C9orf78, CSF1, PHTF1, CD69, EMC2, SAFB, COL6A1, TRAF3IP2, CYP1A2, AQP6, ARID4A, IL15RA, GPX2, PTPRC, WFDC2, CEACAM5, CDK14, CEACAM6, BLTP1, RAB14,
ITGA9, CXCL10, LAMA3, GTF2E2, STK17B, FGF9, ANKMY1, TFE3, MAP3K8, MTHFD1, TMEM131
